Organism: Homo sapiens
Source: Enrichr library LINCS L1000 Chem Pert
Set type: genes differentially expressed after treatment with a drug or compound
Resource: https://clue.io/

Up-regulated or higher (116):
AAK1 ABHD4 ADM ALDH1A3 ARAP2 ATF3 ATMIN ATP6V1D BAMBI BCL6 BHLHE41 CBLB CD9 CDC50B CDKN1A CGRRF1 CHERP CLEC2B CSNK2A2 CST3 CST7 CXCL13 CXCL8 CXCL9 DDIT3
DDX39A DNAJB2 DUSP10 DUSP14 ELL2 EREG FABP4 FAM110B FAM13A FASTKD5 FBXO28 FOSL1 FOXJ3 GAB2 GADD45A GBP2 GLUL GPC1 H2AC6 H2BC12 HECA HSD17B11 HSPH1 IDS INPP1
IST1 ITGAV KHDC4 KLHL24 KRT7 LIMCH1 LITAF MAFB MALT1 MAP1LC3B MAP7D1 MED17 MIR22HG MME MMP9 MPPED2 MT1E MT1F MT1G MT1H MT1HL1 MT1M MT1X MXI1 PELI2
PJA1 PLA2G15 POLB PRR7 PTCH1 PVALB RALGDS RAP1GAP2 RB1CC1 RND3 RNF6 RNMT RRAGC RSL1D1 RSRC2 RUNX3 SAT1 SCGB2A2 SEL1L3 SELENOP SERPINB2 SLC30A1 SLC5A3 SPARCL1 SPRY2
STK17A STX1A STX3 TCERG1 TFF1 TIMM22 TMEM59 TNFRSF11B TUBB2A TWF2 UBL3 WAC WIPF2 ZNF195 ZNF394 ZNF91

Down-regulated or lower (136):
- POLD2 (DNA polymerase delta 2, accessory subunit)
- DHCR24 (24-dehydrocholesterol reductase)
- SFRP1 (secreted frizzled related protein 1)
- CCNB2 (cyclin B2)
- KIF14 (kinesin family member 14)
- MAD2L1 (mitotic arrest deficient 2 like 1)
- PSIP1 (PC4 and SRSF1 interacting protein 1)
- FGG (fibrinogen gamma chain)
- ALDH7A1 (aldehyde dehydrogenase 7 family member A1)
- SQLE (squalene epoxidase)
- PCM1 (pericentriolar material 1)
- GALE (UDP-galactose-4-epimerase)
- SLC47A1 (solute carrier family 47 member 1)
- HMGA2 (high mobility group AT-hook 2)
- EPB41L2 (erythrocyte membrane protein band 4.1 like 2)
- RARRES2 (retinoic acid receptor responder 2)
- PFKP (phosphofructokinase, platelet)
- LTBP1 (latent transforming growth factor beta binding protein 1)
- GGCT (gamma-glutamylcyclotransferase)
- COL1A2 (collagen type I alpha 2 chain)
- TMEM14A (transmembrane protein 14A)
- DMAC2L (distal membrane arm assembly component 2 like)
- PLK1 (polo like kinase 1)
- ANP32E (acidic nuclear phosphoprotein 32 family member E)
- JCHAIN (joining chain of multimeric IgA and IgM)
- MCAM (melanoma cell adhesion molecule)
- AMDHD2 (amidohydrolase domain containing 2)
- IMPA2 (inositol monophosphatase 2)
- AEBP1 (AE binding protein 1)
- FXYD2 (FXYD domain containing ion transport regulator 2)
- IFITM2 (interferon induced transmembrane protein 2)
- TUBB (tubulin beta class I)
- H2AZ2 (H2A.Z variant histone 2)
- PSPH (phosphoserine phosphatase)
- BAG2 (BAG cochaperone 2)
- LUM (lumican)
- COL3A1 (collagen type III alpha 1 chain)
- MELK (maternal embryonic leucine zipper kinase)
- COL1A1 (collagen type I alpha 1 chain)
- PCP4 (Purkinje cell protein 4)
- SKP2 (S-phase kinase associated protein 2)
- RPS11 (ribosomal protein S11)
- PRC1 (protein regulator of cytokinesis 1)
- FDPS (farnesyl diphosphate synthase)
- IDH2 (isocitrate dehydrogenase (NADP(+)) 2)
- SLC16A3 (solute carrier family 16 member 3)
- LRRC17 (leucine rich repeat containing 17)
- NPY1R (neuropeptide Y receptor Y1)
- SERINC5 (serine incorporator 5)
- SKIC8 (SKI8 subunit of superkiller complex)
- MDK (midkine)
- ANXA7 (annexin A7)
- TRIP13 (thyroid hormone receptor interactor 13)
- CENPA (centromere protein A)
- SERPINA6 (serpin family A member 6)
- LBR (lamin B receptor)
- TAGLN (transgelin)
- FADS1 (fatty acid desaturase 1)
- VCAN (versican)
- QPRT (quinolinate phosphoribosyltransferase)
- RNASET2 (ribonuclease T2)
- PAPSS2 (3'-phosphoadenosine 5'-phosphosulfate synthase 2)
- TM4SF1 (transmembrane 4 L six family member 1)
- HMGCS1 (3-hydroxy-3-methylglutaryl-CoA synthase 1)
- HMMR (hyaluronan mediated motility receptor)
- AFP (alpha fetoprotein)
- CLDN3 (claudin 3)
- PXMP2 (peroxisomal membrane protein 2)
- NME4 (NME/NM23 nucleoside diphosphate kinase 4)
- ANXA6 (annexin A6)
- TPM1 (tropomyosin 1)
- TMSB15A (thymosin beta 15A)
- TMEM97 (transmembrane protein 97)
- CD24 (CD24 molecule)
- FGFR3 (fibroblast growth factor receptor 3)
- LMNB1 (lamin B1)
- RELN (reelin)
- BIRC5 (baculoviral IAP repeat containing 5)
- AURKA (aurora kinase A)
- GTF2A2 (general transcription factor IIA subunit 2)
- MAN1A1 (mannosidase alpha class 1A member 1)
- YKT6 (YKT6 vesicular SNARE protein)
- ECT2 (epithelial cell transforming 2)
- NEK2 (NIMA related kinase 2)
- NREP (neuronal regeneration related protein)
- CPVL (carboxypeptidase vitellogenic like)
- NT5DC2 (5'-nucleotidase domain containing 2)
- PSAT1 (phosphoserine aminotransferase 1)
- STMN1 (stathmin 1)
- DAPK1 (death associated protein kinase 1)
- PBK (PDZ binding kinase)
- CRYZ (crystallin zeta)
- IFIT1 (interferon induced protein with tetratricopeptide repeats 1)
- CDC25A (cell division cycle 25A)
- IFI44L (interferon induced protein 44 like)
- MGP (matrix Gla protein)
- CSRP1 (cysteine and glycine rich protein 1)
- CCNA2 (cyclin A2)
- RANBP1 (RAN binding protein 1)
- NUCKS1 (nuclear casein kinase and cyclin dependent kinase substrate 1)
- FDFT1 (farnesyl-diphosphate farnesyltransferase 1)
- UBE2C (ubiquitin conjugating enzyme E2 C)
- IFI44 (interferon induced protein 44)
- LGALS3BP (galectin 3 binding protein)
- RBKS (ribokinase)
- MX1 (MX dynamin like GTPase 1)
- LEF1 (lymphoid enhancer binding factor 1)
- PCCB (propionyl-CoA carboxylase subunit beta)
- FBN1 (fibrillin 1)
- UXS1 (UDP-glucuronate decarboxylase 1)
- LPCAT1 (lysophosphatidylcholine acyltransferase 1)
- EZH2 (enhancer of zeste 2 polycomb repressive complex 2 subunit)
- MCM3 (minichromosome maintenance complex component 3)
- IL1R1 (interleukin 1 receptor type 1)
- CDK1 (cyclin dependent kinase 1)
- GNE (glucosamine (UDP-N-acetyl)-2-epimerase/N-acetylmannosamine kinase)
- NID2 (nidogen 2)
- LSM6 (LSM6 homolog, U6 small nuclear RNA and mRNA degradation associated)
- RRM2 (ribonucleotide reductase regulatory subunit M2)
- SPARC (secreted protein acidic and cysteine rich)
- TSPAN6 (tetraspanin 6)
- DPYSL2 (dihydropyrimidinase like 2)
- NIPSNAP1 (nipsnap homolog 1)
- HMGB2 (high mobility group box 2)
- GLDC (glycine decarboxylase)
- IFI35 (interferon induced protein 35)
- MOXD1 (monooxygenase DBH like 1)
- PSMG1 (proteasome assembly chaperone 1)
- PDZK1 (PDZ domain containing 1)
- DCN (decorin)
- IFITM3 (interferon induced transmembrane protein 3)
- NR2F1 (nuclear receptor subfamily 2 group F member 1)
- TOP2A (DNA topoisomerase II alpha)
- CDC20 (cell division cycle 20)
- ACTG2 (actin gamma 2, smooth muscle)
- CCN2 (cellular communication network factor 2)

Gene list: LJP005 HEPG2 24H-HG-5-113-01-10
